Set: Dissecting H3K27 Acetylation Prc2 GSE116603 2
Species: Mus musculus
Database: Enrichr library RNAseq Automatic GEO Signatures Mouse
Study: GSE116603
Set type: genes differentially expressed between conditions of a GEO RNA-seq study

Up-regulated or higher (250):
Hoxa9, Phlda2, Hoxa10, Ramp3, Rgs16, Rpl17-ps9, Aldh1b1, Dpysl3, Olig3, Cbx2, Sned1, Dnmt3l, Foxred2, Pla2g4a, Coxfa4l3, Mael, Col4a2, Ndn, Emp1, Tmem266, Tnfsfm13, Bmyc, Ripk4, Slc6a1, Crip1,
Susd3, Ak4, Hal, Crabp1, Hey1, Nfix, Meis2, Myh3, Tnik, Meis1, Epas1, Slc7a8, Arhgap22, Sh3bgrl2, Tns1, AW551984, Syt13, Fndc3c1, Dkkl1, Cnnm4, Tnfsf12, Thy1, Tex19.1, Vill, Rhbg,
Hoxa7, Dusp9, Slc43a3, Cd302, S100a16, Gm10039, Hoxa11, Tex11, Xntrpc, Obi1, Pwp2, Misp, Bbln, Gas6, B3galnt1, Efhd1, Cxcl14, Aif1l, Bahd1, Epha1, Wnt5a, Fgf15, Polr3d, Cntfr, Peg12,
Prdm16, Otx1, Arhgdib, Pmp22, Hoxa3, Meioc, Emp2, Fbln2, Rhox10, Pou6f1, Slc7a6, Tcaf2, Sgcb, Tmt1a2, Sdr39u1, Hoxd8, Dram1, Ankrd33b, Slc13a5, Kif26a, Slfn9, Abcc3, Ddx43, Gm12033, Rbm44,
Arap1, Pkd1l2, Gpc1, S100a10, Mn1, Gatd3a, Hoxd13, Prxl2a, Gm5616, Gm12254, Glmn, Akt3, Chst8, Cbx8, Thnsl2, Myl7, Ptp4a3, Gm16867, Fbp1, Arhgap10, Wfdc2, LHFP, En2, Igsf3, Lad1,
Gal3st1, Bok, Icosl, Tmem59l, Aire, Plac8, Tspan6, Cdh13, Tst, Psmb9, Gata3, Tbx15, Slc5a1, Il1rap, Gstm5, Necab2, Scn4b, Gsn, Pitx2, Timp3, Efna5, Mogat2, 8030474K03Rik, Tspan3, Pdlim4,
Sema4a, Mboat1, Fgl2, Ube2g2, Sfmbt2, Gas7, Bag2, Epcam, Htatip2, Lrrfip1, Suclg2, Anxa1, Perp, Septin10, Piwil2, Lhpp, Gabrr1, Nav2, BC028528, H60b, Atp6v1c2, Pmaip1, Vopp1, Mettl13, Vash2,
Slc25a48, Kcnj3, Wscd2, Trim16, Ccdc116, Galnt11, Hpn, Bmp4, Hmga2, Ddx25, Itpripl1, P2ry2, Lsr, Tex15, Atp11a, Chd3, Islr2, Npy, Pcbp3, Sh3pxd2b, Sema7a, Oas1c, Susd4, F5, Brme1,
Cidea, Slx9, Serpine2, Zfp948, Myo1a, Hoxc10, Dysf, Krt18, Tcfl5, Grhl2, Rbp1, Tagln3, Pyurf, Fbp2, Slfn8, Pofut2, Pttg1, Col18a1, R3hdm4, Cngb1, Esx1, Tfap2a, Hoxc5, Krt8, Gpr83,
Thsd1, Dkk3, Amn, Lrrn2, Tpm2, Col4a1, Ptk2b, Mfng, Selenow, Prmt2, Sncg, Gabarapl1, Dgat2, Mpzl2, Fzd6, Prr5, Tspan9, Myo5a, Hormad2, Rab20, Ptgs1, Atp2a3, Mlf1, Mier2, Gsto1

Down-regulated or lower (249):
Got1, Niban1, Adam9, Gpt2, Gm12463, Fbln5, Pdzd7, Zscan4c, Zfp268, Xlr4c, Pramel30, Gm12286, Hmgn2-ps, Rtp2, Plxdc1, Gm3052, Pramel36, Rps8-ps5, Ttn, Calml4, Gm13230, Inhbe, Lst1, Gm7816, Nampt,
Serpinb1b, Eif1ad8, Eif1ad6, Lratd2, Serpinh1, Rps13-ps4, Reg2, Cnot12, Gm9742, Nckap1l, Cep120, Ttpa, Steap2, Mthfr, Shmt2, Tm7sf2, Tcf4, Cimap2, Zscan4f, Rabggta, Ttc23, Ubap1l, Dclk2, Arsa, Aldh1l2,
Serpinb6c, Ddit4, Abcb1a, Tdrd12, Cdc5lrt6, Gm5442, Gm13136, Gm6445, Prtg, Dppa3, Stc2, Yars1, H2-T13, Ap3m1-ps, Msantd4, P2rx3, Macroh2a2, RP24-351P7.8, Relb, Masp2, Duxbl1, Mccc1, Alyreffm15, Jakmip1, Gne,
Alyreffm3, Znf41-ps, Prr15, Adm2, Gm8814, Gm13228, Gm29216, Tmem47, Eif2s3y, Ddx3y, Zfy1, Xlr3b, Aurkc, Gm5879, Eef2k, Sall1, Usp13, GM21962, H2-Eb1, Vmn1r-ps128, Clic4, Brsk1, Oxnad1, Alyreffm16, Cth,
Mib2, Aass, Zfp991, Man2a1, Gm26920, Phyh, Wdr20rt, Kdm1a, Frem2, Bahcc1, Glipr2, Txlnb, BC067074, Eya3, Eya1, Gm42927, Gys1, Creb5, Fut9, Brpf3, Sulf1, Nkx6-3, Rpl39l, Slc1a4, Lima1,
Slc7a11, Zscan4b, Ero1a, Ppm1n, Zfp560, Pramel14, Zscan4d, Ap3b2, Slc44a5, Gm2546, Flywch2, Rab39a, Cyb5r2, Pramel49, Ly6g5c, Gm17131, Cdc5lrt5, Eif1ad7, Tdpoz3, Zscan4e, Actn1, Dnajc5g, Wwtr1, Kank2, AA543401,
Dpys, Mef2b, Hmgb1-ps2, Elmo1, Ezh1, Stxbp6, Rpl10l, Lipo2, Tspan8, Pkhd1, Col26a1, BC080695, Mbl2, Ankmy2, Maml2, Zfp773, Vegfa, Alyreffm17, Uba1y, Zscan4a, Nlrp4a, Msantd3, Actn3, Rnf135, Pkd2l1,
Gm13233, GM21293, Tpk1, Caps2, Apobec1, Uty, Mst1, Slc27a2, Iah1, Abtb1, Otub2, Cyp2b23, Adgrg6, D630039A03Rik, Smtnl1, Hax1, Crisp1, Rnd2, Rpsa-ps4, Tmem51, Zfp985, Ces5a, Zfp993, Gm12164, Ccdc141,
Prdm1, Ina, Arl4a, Hspb6, Dnajc22, Gm12416, Gm4609, Vwf, Rpl6l, Prx, Slc38a1, Clca3b, Gm9343, 4921524J17Rik, Ppm1a, Etv1, Ltb, Aim2, Klf6, Gm10780, Gm14308, Zfp992, Aldh1a2, Serpinf1, Gm13394,
Mgmt, Gm11686, Mok, Pramel31, Zfp981, Rpsa-ps2, Vasp, Sacs, Plagl1, Ccdc88c, Gm14633, Gm37102, Mdfic, Prex2, Gm17132, GM10722, Eif1ad3, Rpe, Mpzl1, Mbtps2, Dlgap3, Akap7, GM42742, Pdha2
